# valproic acid-5211

Organism: Homo sapiens
Source: Harmonizome dataset CMAP Signatures of Differentially Expressed Genes for Small Molecules
Set type: small molecule perturbation
Association: gene-small molecule associations by differential expression of gene following small molecule perturbation
Measurement: gene expression by microarray

Increased expression (99):
BNC2 WIPI2 TNFRSF9 PGR MGAT2 PIK3IP1 JMJD6 NDST1 DTX3 PCLO EMP3 CTIF USP2 C1QTNF3 ZNF821 MAP2K5 RAC3 NOX1 BLZF1 ZFYVE9 AKT3 LAMP1 SORT1 NPM3 COL11A2
CNKSR2 HFE CUL7 PIP5K1A TECPR2 H1-3 AHCYL2 PKNOX2 CAMK1D TBXA2R ABHD17B PLEKHF1 ZNF37BP KIF5C KCNK2 PTPRM LMNB1 DRD1 TMEFF1 PTCRA LIN7A KIFC1 TRPC1 GLYR1 ALOX5
ELOA2 PIGR ZNF639 ALDOB POFUT1 MAL SLC52A1 SNCG PBX2 RAB6A TMEM63A LHX6 CEP112 AKR1B1 GAD1 SECTM1 PTPRJ MRTFA PKD1L1-AS1 EFNA3 WDTC1 KCNS1 PARD6B SMG7 HBEGF
ZSWIM1 SNX13 MAPK8 CEND1 PICK1 GLP1R DOK4 RUSC2 PCDHA9 CASP2 LAMC3 CCDC28B PDLIM5 MAN1C1 ATF7IP GJA8 FBXO41 ALDH7A1 HMOX1 ISG20 LMF2 CNTNAP2 MPL GPLD1

Decreased expression (95):
C3orf52, CUL9, CBX4, CTDNEP1, MICAL3, CD82, PLD3, AKR1C2, NBEAL2, OR7E47P, SMPD2, TMPRSS3, IRF2BP1, RAD54L2, CDT1, PILRB, RNF126P1, RHBDF2, CA5BP1, IL4R, PHLDA3, CNP, KLHL28, WBP2, KRT13,
FBRS, TNS2, ITPKB, KIF13B, KIAA0319L, GUSBP3, ZNF573, PIGN, LZTR1, TSSC4, KDM5C, INCENP, SIX1, ZNF446, ITGA3, LIG4, KANSL1L, CDC42EP2, ALOX12P2, NPIPB3, H1-4, ADCY6, IMPDH1, ARPIN, EMSY,
CTDSP1, KLHL26, DUSP8, PRODH, LOC100272216, RASSF1, UBQLN4, IL22, CIRSR, VGF, GID4, IRAK4, ABLIM3, CFD, RNF31, SLIT2, HGSNAT, CLN6, ALS2CL, MAP1S, FANCC, ATP8B2, N4BP3, MNX1, POMT2,
VPS37B, S100A9, DFFB, LAMP3, KPTN, TMEM212, HYI, WARS2, OPA3, PADI1, ARSB, NKAIN1, LAMA3, RNPEPL1, MRPS18C, VASH2, KLF3, ARFGAP1, IRF9, QPCTL
